Organism: Homo sapiens
Source: KnockTF
Method: differential expression after knockdown or knockout of a transcription factor or cofactor; direction is not given

Most changed genes, in the source's order (500):
WFDC5, GPR15LG, LCE3D, CRCT1, PI3, SERPINB4, EGLN3, KRT1, WFDC12, TNFAIP3, CARD18, RDH12, PRR9, S100A9, ALOX12B, ERP27, ATP12A, SPRR3, KRT77, SBSN, IL1B, UPK1A, DSC1, BMP2, PTGS2,
SLC6A14, TPRG1, OLFML3, FLG, SLC2A3, TGM1, AADACL2, NIPAL4, ADAMTS1, ZFP3, SULT1E1, RHCG, CMPK2, CALB1, CDHR1, CNFN, BHLHE40, MT1M, DSG1, NCF2, COXFA4L3, LEP, ATP6V1C2, TMPRSS4, DDIT3,
HOTAIR, KRT23, IFIT1, NOD2, SCN4B, MEIS3P1, ELOVL4, SOX7, ATP10B, SCNN1B, EPCAM, DUSP10, ANGPTL4, DUSP5, ENO2, AVPI1, RNF39, CAPNS2, KRT24, EPHX4, FREM2, CKB, SLC28A3, SPRR2B, ZNF750,
FLG2, CD55, SLC46A3, PPP1R15A, SPRR1A, KANK4, GPX3, ENPP5, IFIT3, UGCG, PRR15L, PLS1, SERPINB3, SLC5A1, S100A12, ADRB2, SPRR2G, GLTP, FABP7, SLPI, ELOVL7, ADM, THBD, S100A8, CCL20,
HYAL1, MYO5C, IGFL2, CYP4F22, ZNF260, CLCA4, KRTAP19-1, ISG15, LAMP3, KISS1R, KRTDAP, OVOL1, EPS8, CYP4F3, KCNK7, DKK3, GALNT6, HK2, ASPRV1, MX1, CDH16, IFI44, GSPT2, NFIL3, OLFML2A,
EGR3, HCP5, PRMT6, UPP1, ZFP36, IGFBP6, EPHX3, KRT31, GCA, S100P, CA2, FANCE, MX2, SLC6A8, RGS2, COXFA4L2, NMU, ZSCAN16, DMKN, SNAI2, COL5A1, SLFN12, CAPN8, ANKRD37, MAFF,
RAET1E, CDSN, NR1D2, TSPYL5, CDKN1C, IMPA2, BEX1, CPVL, SERPINB2, AQP9, DLX5, TRIM68, ALOXE3, C1orf216, SPINK7, PSG4, SLC39A2, CLDN1, ID2, ZNF738, PRR15, NECTIN4, EDN2, PAG1, PNPT1,
TMEM45B, CFAP20DC, ACSS2, TIGAR, FST, NMI, RORA, VEGFA, ANG, PRICKLE1, TRIM22, ALOX15B, IFIT5, ZNF302, FOLR3, SACK1C, FZD10, RIGI, FOS, P4HTM, NUPR1, PFKFB3, GPNMB, ELF3, BORCS7,
ZNF879, NDN, TTC7B, RANBP6, MMP1, GRHL3, CEACAM6, RNASE4, MAOA, LYPD5, PLA2G3, DHDH, NLRC5, TGFB1I1, SCUBE2, KLF7, NAT1, AMPD3, SPMIP8, RLN2, GABRP, HMOX1, GDPD3, MXI1, TMEM139,
TNF, AKR1C3, IFI44L, TMCC3, KLF4, INSIG1, NTN4, RASSF10, SNAPC1, CTSO, DYNLRB2, ZNF559, RASGRP1, LCE1B, NID2, PMEPA1, C11orf96, IL20, GEM, PIM1, CA9, BDKRB1, CBX6, SLC38A9, CA12,
MXD1, EGR1, PHLDB2, FOXQ1, ZNF137P, F8, CLDN8, PCNA, PRDM1, TFCP2L1, ZBTB16, IL1A, APCDD1, KIFBP, PLTP, S100A7, VSNL1, PSMB8, OTUD1, ANKRD35, TDRD9, MEST, PARP9, HOPX, CYYR1,
SAMD9L, SLC16A14, TSPYL4, KIAA0232, SLC15A2, KLF5, GAS2L3, FNIP2, ZBED3, GPR27, PAPLN, ZNF329, TDRD7, PNPLA1, LCN2, RNASE7, RLF, LRP4, KRT78, DSC2, LAP3, SPINK5, MSH2, FLRT3, GPR146,
XAF1, LY6D, ERO1A, VIPR1, ATP6V0E2, GHR, KCNN4, USP18, E2F8, TXNIP, NRAS, AKR1C1, MEOX1, TMEM154, ATP2C2, PRSS3, PARP12, SLCO4A1, KLF3, PIR, KRT10, GCH1, ERRFI1, CSTF2T, MCM3,
PFAS, ZFP62, RHOBTB1, RRM2B, TRAK2, ZNF415, GBP6, LOX, PTTG3P, BTG2, VSIG10L, C8orf48, TESK2, RGS20, DHFR2, HDX, HS3ST6, RAPGEFL1, CXCL6, SLC40A1, PMFBP1, TP53INP2, NDRG1, RAPGEF4, MTUS1,
IRX5, GJA5, ARL5B, IL22RA1, ZC3HAV1, DAAM1, NFAT5, ALDOC, GNAI1, ANKRD36B, DDX20, NAA40, ABCA12, RNF144B, CXCL3, PELI1, PGM2, ABCC10, TYW2, BLNK, DGAT2, BMF, SAMD12, HOXC6, SLC39A11,
IGFBP3, ANAPC7, COL4A1, HDAC5, BTN3A3, PSME3, EVPLL, SLC25A20, TMTC1, ASF1A, IGFL1, DHRS3, PLEKHM1, CLEC2B, FOXN1, DNAJA1, PLAC8, ATIC, G0S2, SPRR4, CEL, LRRC69, C1orf53, IL20RB, CENPBD1P,
MAGEH1, PPP1R3C, MUC16, KCNE1, CLK1, DSC3, STRADB, MBOAT2, E2F6, IFI35, CEBPD, PIP4K2C, ANKRD22, CXCL16, NANOS1, UPK1B, FRK, RRAD, ENTREP1, TRAM1L1, ZNF883, RAB11FIP1, NCKAP5, NME5, B3GNT8,
POF1B, MAN2B2, PGF, NRIP1, FOSL1, LTB4R, ACP2, CES2, EPM2AIP1, PPP2R2B, TMEM184A, PAQR5, PRSS27, SDR16C5, TNFRSF11A, SGPP2, PIK3C2G, CYP4F12, RBM4, SFT2D2, ABCG1, MFAP5, PTTG1, SPIN4, ATP7B,
PUS7, DTX3L, HEPH, IL1RAP, STAG2, ZNF564, ACOT4, PDZK1IP1, ADSS1, ZNF703, GORAB, DIRC3, TRIM21, PCSK5, ZNF320, ZNF827, POLR2K, WDFY2, GET1, HERC2, P2RX7, PHYHIP, ROGDI, CDC123, RND3,
CDC42EP5, SMAD1, TTK, SDSL, DLL1, SERINC1, TTC14, EPSTI1, SRSF8, PIGA, SAMD9, ATG16L2, PTGS1, NSUN2, DHRS9, DEFB1, ZNFX1, KRT4, LPAR3, MAL, IFT70B, KRT9, TTC19, WEE1, MRAP2

Perturbed factor: TP63 (DataSet_03_281)
